Organism: Homo sapiens
Source: Enrichr library Proteomics Drug Atlas 2023
Set type: proteins whose abundance changes after treatment with a compound
Resource: https://www.nature.com/articles/s41587-022-01539-0

Up-regulated or higher (145):
- SMIM26 (small integral membrane protein 26)
- LIPA (lipase A, lysosomal acid type)
- MAZ (MYC associated zinc finger protein)
- VSNL1 (visinin like 1)
- VAMP8 (vesicle associated membrane protein 8)
- PIGL (phosphatidylinositol glycan anchor biosynthesis class L)
- KDM4D (lysine demethylase 4D)
- STARD13 (StAR related lipid transfer domain containing 13)
- PIP5K1C (phosphatidylinositol-4-phosphate 5-kinase type 1 gamma)
- TRIM37 (tripartite motif containing 37)
- COA5 (cytochrome c oxidase assembly factor 5)
- DNAH9 (dynein axonemal heavy chain 9)
- ZNF268 (zinc finger protein 268)
- GTF3C6 (general transcription factor IIIC subunit 6)
- PER2 (period circadian regulator 2)
- DDA1 (DET1 and DDB1 associated 1)
- CECR2 (CECR2 histone acetyl-lysine reader)
- SCNM1 (sodium channel modifier 1)
- NRIP1 (nuclear receptor interacting protein 1)
- GIGYF1 (GRB10 interacting GYF protein 1)
- HNRNPA1 (heterogeneous nuclear ribonucleoprotein A1)
- MTERF2 (mitochondrial transcription termination factor 2)
- ZNF2 (zinc finger protein 2)
- SP100 (SP100 nuclear body protein)
- PACS2 (phosphofurin acidic cluster sorting protein 2)
- SH3BP5 (SH3 domain binding protein 5)
- WDR19 (WD repeat domain 19)
- MAGEF1 (MAGE family member F1)
- IQGAP2 (IQ motif containing GTPase activating protein 2)
- FAR2 (fatty acyl-CoA reductase 2)
- ODF2L (outer dense fiber of sperm tails 2 like)
- ANKEF1 (ankyrin repeat and EF-hand domain containing 1)
- RGN (regucalcin)
- CHMP6 (charged multivesicular body protein 6)
- POLE4 (DNA polymerase epsilon 4, accessory subunit)
- LZTS1 (leucine zipper tumor suppressor 1)
- DCAF12 (DDB1 and CUL4 associated factor 12)
- PUM2 (pumilio RNA binding family member 2)
- COMMD9 (COMM domain containing 9)
- SDHB (succinate dehydrogenase complex iron sulfur subunit B)
- TTC33 (tetratricopeptide repeat domain 33)
- GMCL2 (germ cell-less 2, spermatogenesis associated)
- ZNF564 (zinc finger protein 564)
- SPIDR (scaffold protein involved in DNA repair)
- SLC38A7 (solute carrier family 38 member 7)
- ANTXR2 (ANTXR cell adhesion molecule 2)
- TMT1A (thiol methyltransferase 1A)
- ARHGEF39 (Rho guanine nucleotide exchange factor 39)
- DYNLT3 (dynein light chain Tctex-type 3)
- DISP2 (dispatched RND transporter family member 2)
- ZNF584 (zinc finger protein 584)
- GRAMD1A (GRAM domain containing 1A)
- RAC3 (Rac family small GTPase 3)
- RPUSD1 (RNA pseudouridine synthase domain containing 1)
- CUL9 (cullin 9)
- ITGB8 (integrin subunit beta 8)
- CCNE1 (cyclin E1)
- TWSG1 (twisted gastrulation BMP signaling modulator 1)
- CLDN7 (claudin 7)
- GTF2A1 (general transcription factor IIA subunit 1)
- CEP63 (centrosomal protein 63)
- RNF13 (ring finger protein 13)
- GPBP1 (GC-rich promoter binding protein 1)
- ACD (ACD shelterin complex subunit and telomerase recruitment factor)
- R3HCC1 (R3H domain and coiled-coil containing 1)
- GATA2 (GATA binding protein 2)
- AIF1L (allograft inflammatory factor 1 like)
- EYS (EGF-like photoreceptor maintenance factor)
- GPATCH4 (G-patch domain containing 4 (gene/pseudogene))
- LYST (lysosomal trafficking regulator)
- GABPB2 (GA binding protein transcription factor subunit beta 2)
- PIMREG (PICALM interacting mitotic regulator)
- ANKRD13B (ankyrin repeat domain 13B)
- NKAPD1 (NKAP domain containing 1)
- ATF1 (activating transcription factor 1)
- PDZD11 (PDZ domain containing 11)
- FAM117A (family with sequence similarity 117 member A)
- FKBP7 (FKBP prolyl isomerase 7)
- ZNF281 (zinc finger protein 281)
- KLK7 (kallikrein related peptidase 7)
- STK17B (serine/threonine kinase 17b)
- FCSK (fucose kinase)
- HFE (homeostatic iron regulator)
- NOTCH3 (notch receptor 3)
- BORCS6 (BLOC-1 related complex subunit 6)
- ATN1 (atrophin 1)
- IQCE (IQ motif containing E)
- METTL8 (methyltransferase 8, tRNA N3-cytidine)
- FAT2 (FAT atypical cadherin 2)
- DCLRE1C (DNA cross-link repair 1C)
- LPIN2 (lipin 2)
- ZCRB1 (zinc finger CCHC-type and RNA binding motif containing 1)
- TBC1D16 (TBC1 domain family member 16)
- HIF1A (hypoxia inducible factor 1 subunit alpha)
- NDUFS6 (NADH:ubiquinone oxidoreductase subunit S6)
- ACTN4 (actinin alpha 4)
- ZNF503 (zinc finger protein 503)
- SIRT2 (sirtuin 2)
- ZFP37 (ZFP37 zinc finger protein)
- SGSM3 (small G protein signaling modulator 3)
- METTL9 (methyltransferase 9, His-X-His N1(pi)-histidine)
- RADX (RPA1 related single stranded DNA binding protein, X-linked)
- HACD2 (3-hydroxyacyl-CoA dehydratase 2)
- TMEM62 (transmembrane protein 62)
- MNT (MAX network transcriptional repressor)
- RPL36A (ribosomal protein L36a)
- ENDOV (endonuclease V)
- TMEM39A (transmembrane protein 39A)
- RARG (retinoic acid receptor gamma)
- SMAP1 (small ArfGAP 1)
- STARD7 (StAR related lipid transfer domain containing 7)
- CENPL (centromere protein L)
- THAP11 (THAP domain containing 11)
- ZMAT2 (zinc finger matrin-type 2)
- PDLIM3 (PDZ and LIM domain 3)
- TCF7L2 (transcription factor 7 like 2)
- SUSD1 (sushi domain containing 1)
- AXIN2 (axin 2)
- ZNF91 (zinc finger protein 91)
- SNAPIN (SNAP associated protein)
- DDTL (D-dopachrome tautomerase like)
- PITX1 (paired like homeodomain 1)
- ARG2 (arginase 2)
- ENPP1 (ectonucleotide pyrophosphatase/phosphodiesterase 1)
- ZKSCAN3 (zinc finger with KRAB and SCAN domains 3)
- MZT2A (mitotic spindle organizing protein 2A)
- SP140L (SP140 like nuclear body protein)
- AZIN1 (antizyme inhibitor 1)
- GLRX2 (glutaredoxin 2)
- TSSC4 (tumor suppressing subtransferable candidate 4)
- SMPD1 (sphingomyelin phosphodiesterase 1)
- MUTYH (mutY DNA glycosylase)
- ZNF623 (zinc finger protein 623)
- BAD (BCL2 associated agonist of cell death)
- TSR2 (TSR2 ribosome maturation factor)
- CCDC170 (coiled-coil domain containing 170)
- LRRC8B (leucine rich repeat containing 8 VRAC subunit B)
- GINS4 (GINS complex subunit 4)
- HPCAL4 (hippocalcin like 4)
- MT1X (metallothionein 1X)
- MAD2L2 (mitotic arrest deficient 2 like 2)
- ZFP90 (ZFP90 zinc finger protein)
- HIVEP1 (HIVEP zinc finger 1)
- ZFP1 (ZFP1 zinc finger protein)
- POLR3K (RNA polymerase III subunit K)

Down-regulated or lower (147):
- ABCA3 (ATP binding cassette subfamily A member 3)
- ABCC9 (ATP binding cassette subfamily C member 9)
- ABCD1 (ATP binding cassette subfamily D member 1)
- ABCF1 (ATP binding cassette subfamily F member 1)
- ACTA1 (actin alpha 1, skeletal muscle)
- ACTN3 (actinin alpha 3)
- AMACR (alpha-methylacyl-CoA racemase)
- APOB (apolipoprotein B)
- APOBEC3G (apolipoprotein B mRNA editing enzyme catalytic subunit 3G)
- ATE1 (arginyltransferase 1)
- ATP13A2 (ATPase cation transporting 13A2)
- AURKAIP1 (aurora kinase A interacting protein 1)
- BAK1 (BCL2 antagonist/killer 1)
- C1QTNF3 (C1q and TNF related 3)
- CARD8 (caspase recruitment domain family member 8)
- CAV2 (caveolin 2)
- CCAR2 (cell cycle and apoptosis regulator 2)
- CCND3 (cyclin D3)
- CD63 (CD63 molecule)
- CELSR2 (cadherin EGF LAG seven-pass G-type receptor 2)
- CEP295 (centrosomal protein 295)
- CKM (creatine kinase, M-type)
- COL17A1 (collagen type XVII alpha 1 chain)
- CR2 (complement C3d receptor 2)
- DCAF5 (DDB1 and CUL4 associated factor 5)
- DENND3 (DENN domain containing 3)
- DMD (dystrophin)
- DNAAF3 (dynein axonemal assembly factor 3)
- DNAH14 (dynein axonemal heavy chain 14)
- DUSP5 (dual specificity phosphatase 5)
- DUSP7 (dual specificity phosphatase 7)
- EGFL7 (EGF like domain multiple 7)
- EPB41L1 (erythrocyte membrane protein band 4.1 like 1)
- EVL (Enah/Vasp-like)
- EZR (ezrin)
- FBRSL1 (fibrosin like 1)
- FLNA (filamin A)
- FTH1 (ferritin heavy chain 1)
- FTL (ferritin light chain)
- GAPDH (glyceraldehyde-3-phosphate dehydrogenase)
- GNAZ (G protein subunit alpha z)
- H1-5 (H1.5 linker histone, cluster member)
- HERPUD1 (homocysteine inducible ER protein with ubiquitin like domain 1)
- HLA-B (major histocompatibility complex, class I, B)
- HM13 (histocompatibility minor 13)
- HRH1 (histamine receptor H1)
- IFITM3 (interferon induced transmembrane protein 3)
- IGFBP5 (insulin like growth factor binding protein 5)
- JAGN1 (jagunal vesicle mediated transporter 1)
- KCTD1 (potassium channel tetramerization domain containing 1)
- KCTD17 (potassium channel tetramerization domain containing 17)
- KLF13 (KLF transcription factor 13)
- KMT2B (lysine methyltransferase 2B)
- LIMCH1 (LIM and calponin homology domains 1)
- LRP10 (LDL receptor related protein 10)
- LRRC45 (leucine rich repeat containing 45)
- LRRK2 (leucine rich repeat kinase 2)
- MCOLN3 (mucolipin TRP cation channel 3)
- MDM4 (MDM4 regulator of p53)
- MFHAS1 (multifunctional ROCO family signaling regulator 1)
- MIB2 (MIB E3 ubiquitin protein ligase 2)
- MYH3 (myosin heavy chain 3)
- N4BP2L2 (NEDD4 binding protein 2 like 2)
- NCOA4 (nuclear receptor coactivator 4)
- NDFIP2 (Nedd4 family interacting protein 2)
- NR1D2 (nuclear receptor subfamily 1 group D member 2)
- NRP1 (neuropilin 1)
- NRXN3 (neurexin 3)
- PABPN1 (poly(A) binding protein nuclear 1)
- PAH (phenylalanine hydroxylase)
- PDE9A (phosphodiesterase 9A)
- PES1 (pescadillo ribosomal biogenesis factor 1)
- PFN2 (profilin 2)
- PHACTR2 (phosphatase and actin regulator 2)
- PHLPP2 (PH domain and leucine rich repeat protein phosphatase 2)
- PIP (prolactin induced protein)
- PKM (pyruvate kinase M1/2)
- PLPP3 (phospholipid phosphatase 3)
- POLK (DNA polymerase kappa)
- PPOX (protoporphyrinogen oxidase)
- PPP3CB (protein phosphatase 3 catalytic subunit beta)
- PRKRIP1 (PRKR interacting protein 1)
- PTPRB (protein tyrosine phosphatase receptor type B)
- QPCTL (glutaminyl-peptide cyclotransferase like)
- R3HDM2 (R3H domain containing 2)
- RBM42 (RNA binding motif protein 42)
- RBM47 (RNA binding motif protein 47)
- REXO5 (RNA exonuclease 5)
- RNF149 (ring finger protein 149)
- RPL23 (ribosomal protein L23)
- RPL26 (ribosomal protein L26)
- RPP25 (ribonuclease P/MRP subunit p25)
- SAMD8 (sterile alpha motif domain containing 8)
- SAXO6 (stabilizer of axonemal microtubules 6)
- SBNO2 (strawberry notch homolog 2)
- SEPTIN4 (septin 4)
- SHPK (sedoheptulokinase)
- SLC25A37 (solute carrier family 25 member 37)
- SLC25A46 (solute carrier family 25 member 46)
- SLC38A1 (solute carrier family 38 member 1)
- SLC39A7 (solute carrier family 39 member 7)
- SLC49A4 (solute carrier family 49 member 4)
- SLC4A3 (solute carrier family 4 member 3)
- SLC66A2 (solute carrier family 66 member 2)
- SNRPG (small nuclear ribonucleoprotein polypeptide G)
- SOX13 (SRY-box transcription factor 13)
- SPATA2 (spermatogenesis associated 2)
- SYTL1 (synaptotagmin like 1)
- TBC1D14 (TBC1 domain family member 14)
- TFAP2E (transcription factor AP-2 epsilon)
- TIMP3 (TIMP metallopeptidase inhibitor 3)
- TKT (transketolase)
- TMCO1 (transmembrane and coiled-coil domains 1)
- TMEM160 (transmembrane protein 160)
- TMEM59 (transmembrane protein 59)
- TNFRSF10B (TNF receptor superfamily member 10b)
- TNFRSF10D (TNF receptor superfamily member 10d)
- TNFRSF12A (TNF receptor superfamily member 12A)
- TP73 (tumor protein p73)
- TPM1 (tropomyosin 1)
- TRAF3IP2 (TRAF3 interacting protein 2)
- TRAF4 (TNF receptor associated factor 4)
- TRANK1 (tetratricopeptide repeat and ankyrin repeat containing 1)
- TRIB1 (tribbles pseudokinase 1)
- TSN (translin)
- TSPAN3 (tetraspanin 3)
- TTLL4 (tubulin tyrosine ligase like 4)
- TTLL5 (tubulin tyrosine ligase like 5)
- UBAP1 (ubiquitin associated protein 1)
- UBE2G2 (ubiquitin conjugating enzyme E2 G2)
- VAPA (VAMP associated protein A)
- VEZF1 (vascular endothelial zinc finger 1)
- VMP1 (vacuole membrane protein 1)
- XRCC2 (X-ray repair cross complementing 2)
- YAP1 (Yes1 associated transcriptional regulator)
- YY1AP1 (YY1 associated protein 1)
- ZC3H10 (zinc finger CCCH-type containing 10)
- ZC3HAV1 (zinc finger CCCH-type containing, antiviral 1)
- ZDHHC2 (zDHHC palmitoyltransferase 2)
- ZDHHC23 (zDHHC palmitoyltransferase 23)
- ZDHHC9 (zDHHC palmitoyltransferase 9)
- ZFP30 (ZFP30 zinc finger protein)
- ZNF160 (zinc finger protein 160)
- ZNF189 (zinc finger protein 189)
- ZNF280B (zinc finger protein 280B)
- ZNF624 (zinc finger protein 624)
- ZNF696 (zinc finger protein 696)

Set: 4-Methoxybenzoic Acid
